Organism: Homo sapiens
Source: Harmonizome dataset LINCS L1000 CMAP Chemical Perturbation Consensus Signatures
Set type: small molecule perturbation
Association: gene-small molecule associations by differential expression of gene following small molecule perturbation
Measurement: gene expression by L1000 assay

Increased expression (29):
- TCTN1 (tectonic family member 1)
- NFATC3 (nuclear factor of activated T cells 3)
- NEK11 (NIMA related kinase 11)
- IFT140 (intraflagellar transport 140)
- CA3 (carbonic anhydrase 3)
- DZANK1 (double zinc ribbon and ankyrin repeat domains 1)
- LETM1 (leucine zipper and EF-hand containing transmembrane protein 1)
- PTPRN2 (protein tyrosine phosphatase receptor type N2)
- MAP9 (microtubule associated protein 9)
- SLC75A1 (solute carrier family 75 member 1)
- MBD5 (methyl-CpG binding domain protein 5)
- DNAI4 (dynein axonemal intermediate chain 4)
- SCN1A (sodium voltage-gated channel alpha subunit 1)
- SIPA1L1 (signal induced proliferation associated 1 like 1)
- CLIC1 (CLIC family member 1)
- ST20 (suppressor of tumorigenicity 20)
- DYNC2H1 (dynein cytoplasmic 2 heavy chain 1)
- LRRC36 (leucine rich repeat containing 36)
- ABI3BP (ABI family member 3 binding protein)
- BRINP2 (BMP/retinoic acid inducible neural specific 2)
- DNAI7 (dynein axonemal intermediate chain 7)
- HHAT (hedgehog acyltransferase)
- NEURL1 (neuralized E3 ubiquitin protein ligase 1)
- EMP2 (epithelial membrane protein 2)
- FASTKD5 (FASTK mitochondrial RNA regulator 5)
- VPS13A (vacuolar protein sorting 13 homolog A)
- APBB2 (amyloid beta precursor protein binding family B member 2)
- RRH (retinal pigment epithelium-derived rhodopsin homolog)
- SNRNP25 (small nuclear ribonucleoprotein U11/U12 subunit 25)

Decreased expression (17):
WASHC4, WDR7, CXXC1, ALDOB, TREH, CYP2R1, REN, IL15RA, MOS, CD79B, ZDHHC6, H1-3, CLDN15, MMP12, LYZL6, DOK3, SLC5A2

Gene set: BRD-K16955082
